Organism: Mus musculus
Source: Enrichr library Gene Perturbations from GEO
Set type: genes differentially expressed after knockdown, knockout, mutation or overexpression of the named gene
Resource: http://www.ncbi.nlm.nih.gov/geo/

Up-regulated or higher (584):
1110020A21Rik, 1700001F09Rik, 1700001K19Rik, 1700001O22Rik, 1700007J10Rik, 1700007J24Rik, 1700008P02Rik, 1700009J07Rik, 1700009N14Rik, 1700010D01Rik, 1700010H22Rik, 1700011L22Rik, 1700012A03Rik, 1700012B07Rik, 1700012D01Rik, 1700012O15Rik, 1700013D24Rik, 1700013G24Rik, 1700014B07Rik, 1700016H13Rik, 1700016P04Rik, 1700017G19Rik, 1700019M22Rik, 1700019P21Rik, 1700020A23Rik,
1700020N15Rik, 1700022F17Rik, 1700023G09Rik, 1700024J04Rik, 1700028I16Rik, 1700029F12Rik, 1700029H14Rik, 1700030J22Rik, 1700031F10Rik, 1700034E13Rik, 1700034G24Rik, 1700034J05Rik, 1700037C18Rik, 1700048F04Rik, 1700056E22Rik, 1700058M13Rik, 1700061F12Rik, 1700061N14Rik, 1700067K01Rik, 1700067P10Rik, 1700084F23Rik, 1700099I09Rik, 1700108F19Rik, 1700109H08Rik, 1700113H08Rik,
1700116B05Rik, 1700120B22Rik, 1700129C05Rik, 1700129O19Rik, 2010109A12Rik, 2200002J24Rik, 2610318N02Rik, 2700070H01Rik, 2810408I11Rik, 4921504E06Rik, 4921517D22Rik, 4921517O11Rik, 4921522P10Rik, 4921528I07Rik, 4921534H16Rik, 4921539E11Rik, 4930406D18Rik, 4930407I10Rik, 4930417H01Rik, 4930423K06Rik, 4930442E04Rik, 4930449C09Rik, 4930449I24Rik, 4930453H23Rik, 4930453L07Rik,
4930455C13Rik, 4930458D05Rik, 4930471G03Rik, 4930473O22Rik, 4930474N05Rik, 4930517O19Rik, 4930519P11Rik, 4930522H14Rik, 4930562F07Rik, 4930563J15Rik, 4930564C03Rik, 4930570E03Rik, 4930571K23Rik, 4930578I06Rik, 4930579F01Rik, 4930584F24Rik, 4930589P08Rik, 4930592I03Rik, 4931403G20Rik, 4931429L15Rik, 4931431B13Rik, 4933402C06Rik, 4933402J07Rik, 4933405L10Rik, 4933405O20Rik,
4933409L14Rik, 4933411K16Rik, 4933417D19Rik, 4933421A08Rik, 4933424G06Rik, 4933424N20Rik, 4933425D22Rik, 4933430I17Rik, 4933436H12Rik, 9330171B17Rik, A730035I17Rik, A930018P22Rik, Abca14, Abhd16b, Abhd2, Ace, Acrv1, Acsbg2, Acsbg3, Actg2, Actl7a, Actl9, Actrt1, Actrt2, Adam21,
Adam24, Adam26a, Adam34, Adam6a, Adam7, Adat2, Adgb, Adig, AI507597, Aif1, Akap19, Akap3, Akap4, Aknad1, Aldh3b2, Aldoart1, Aldoart2, Allc, Ankef1, Ankrd45, Ankrd61, Apobec4, Aqp11, Arl13a, Armc12,
Arrdc5, Asb17, Atp6v1e2, AY702102, Banf2, BC048562, BC048671, BC049762, BC061194, BC061195, BC089491, BC100451, Bcl2l14, Bco1, Best1, Bpifa3, Btbd35f21, C87436, Cabs1, Cabyr, Capza3, Carlr, Catsper1, Catsper3, Cby2,
Ccdc116, Ccdc150, Ccdc159, Ccdc179, Ccdc182, Ccdc187, Ccdc198, Ccdc202, Ccdc63, Ccdc70, Ccdc7a, Ccdc7b, Ccdc81, Ccer1, Cct8l1, Cd46, Cd5l, Cd96, Cdiptos, Cdk19os, Cdkn1c, Cdkn3, Cdrt4, Ces5a, Cfap107,
Cfap144, Cfap157, Cfap276, Cfap90, Cfap95, Cfap97d1, Cib4, Cimap1a, Cimap1b, Cimip1, Cimip2a, Cimip4, Cimip6, Ckmt2, Cldn34c4, Cldn34d, Cldnd2, Clmb, Clpb, Clpp, Col20a1, Col22a1, Comp, Creb3l4, Crisp1,
Cst13, Cst8, Ctag2, Ctnna3, Cyp2d26, Cyp4f39, Cypt1, Cypt12, D7Ertd443e, Ddi1, Defb15, Dema1, Deup1, Dnajb8, Dnajc5b, Dpysl3, Drc11, DUSP13, Dusp21, Dydc1, Dydc2, Eddm13, Efcab3, Efcab6, Efcab9,
Efhb, Eif4e, Entr1, Epsti1, Erich3, Erich6, Eva1c, Fa2h, Fam110a, Fam161a, Fam170b, Fam186a, Fam187b, Fam209, Fam20a, Fam217a, Fam219aos, Fam221b, Fam227a, Fam229a, Fam243, Fam24b, Fam3b, Fam47c, Fancd2os,
Fbxo2, Fbxo24, Fbxw10, Fhad1, Fhdc1, Fhl5, Fimp1, Foxj1, Frs3os, Fscn3, Ftmt, Galntl5, Gapdhs, Garin1b, Garin3, Garin4, Garin5a, Gata3os, Glipr1l1, Glrx2, Gm15886, Gm19395, Gm21283, Gm2453, Gm4836,
Gm5142, Gm527, Gm550, Gm614, Gm7008, Gm9748, Gpr15lg, Gpx5, Gpx6, Gsg1, Gtsf1l, Gzmn, H1f7, H1f9, H2AFB1, H2al1m, H2al3, H2ap, H2bl1, H3c1, Hdac11, Hk1, Hmgb4, Hspa1l, Hyal5,
Hyal6, Ica1, Il31, Iqcf1, Iqcf3, Iqcf4, Iqcf5, Iqcm, Irgc, Isg20, Itgae, Itpripl1, Izumo1, Izumo2, Izumo3, Kcne3, Kcnmb4os2, Kcnu1, Kctd16, Kif17, Kif2b, Kif2c, Klc3, Klhl10, Klk1b8,
Krt88, Lcn5, Lcn8, Lelp1, Lipe, Lkaaear1, Lmntd1, LOC100049077, LOC102635985, LOC102638080, Lpcat2b, Lrp2bp, Lrrc18, Lrrc69, Lrrc72, Lrrc74a, Lrriq4, Ly6g6c, Lyrm7, Lyzl1, Lyzl4, Map2, Marchf10, Mbd3l1, Mical2,
Misfa, Mmel1, Mnmip1, Morn3, Mroh9, Ms4a19, Ms4a20, Mtnap1, Mycbpap, Nkx2-6, Arc, Nol4, Noxred1, Nt5c1b, Nudt16l2, Odad2, Odf1, Osbpl10, Osgin1, Otub2, Ovol2, Oxct2a, P3r3urf, Paqr9, Pdilt,
Pdzd9, Pdzk1, Pdzk1ip1, Pfn3, Pgk2, Phf8l, Pierce1, Piga, Pkib, Pla2g10, Plbd1, Plcz1, Pldi, Plscr1l1, Pmfbp1, Poc1b, Ppm1j, Prkag2os1, Prkcq, Prm2, Prm3, Proca1, Prom1, Proscos, Prr22,
Prr27, Prr30, Prss21, Prss39, Prss40, Prss46, Prss51, Prss54, Prss55, Pttg1ip2, Pwwp2b, Rec8, Rhcg, Riiad1, Rnase10, Rnf125, Rnf133, Rnf151, Ropn1, Rsph14, Rsph6a, Sack1e, Samt1, Samt2b, Samt3,
Saxo1, Saxo4, Saxo5, Scp2d1, Septin4, Sertad4b, Sgf29, Sirpb1a, Slc22a14, Slc25a2, Slc34a2, Slc35g3, Slc36a3, Slc5a4b, Slc68a2, Slfnl1, Smad6, Smcp, Smim23, Sncaip, Sofu1, Spaca4, Spaca6, Spaca7, Spaca9,
Spam1, Spata17, Spata19, Spata21, Spata25, Spata3, Spata46, Spata6l, Spata7, Spatc1, Spatc1l, Speer3, Speer4f1, Spem1, Spink8, Spmap1, Spmap2, Spmap2l, Spmip10, Spmip11, Spmip3, Spmip4, Spmip5, Spmip7, Spmip8,
Spmip9, Spn-ps, Spz1, Ssxb1, Stard10, Stat4, Sun3, Sun5, Tas1r1, Tbc1d21, Tbc1d22bos, Tcp11, Tekt2, Tektl1, Tex13a, Tex21, Tex22, Tex24, Tex29, Tex35, Tex36, Tex38, Tex44, Tex46, Tex47,
Tex48, Tex50, Tex52, Tex55, Tex56, Tmc5, Tmco5b, Tmem202, Tmem210, Tmem225, Tmem232, Tmem247, Tmem270, Tmem53, Tnp1, Tnp2, Tomm20l, Toporsl, Trim42, Trim54, Trim80, Triml1, Trp53tg5, Tsga13, Tsks,
Tssk1, Tssk2, Tssk6, Ttc21a, Ttc23l, Ttc39a, Ttc39d, Ttll9, Txndc2, Txndc8, Ubl4b, Ubqln3, Ubqln5, Ubqlnl, Upk3bl, Usp50, Vash2, Vwa3a, Vwa3b, Wbp2nl, Wbscr25, Wdr64, Ydjc, Zan, Zbbx,
Zc3h11d, Zdhhc19, Zdhhc25, Zfp474, Zfp821, Zic5, Zmynd15, Znrf4, Zp3r

Down-regulated or lower (16):
- Akr1cl (aldo-keto reductase family 1, member C-like)
- Apoc1 (apolipoprotein C-I)
- Cytip (cytohesin 1 interacting protein)
- E330037M01Rik (RIKEN cDNA E330037M01 gene)
- Fabp5 (fatty acid binding protein 5, epidermal)
- Fthl17e (ferritin, heavy polypeptide-like 17, member E)
- Iars1 (isoleucyl-tRNA synthetase 1)
- Igfbp3 (insulin-like growth factor binding protein 3)
- Mars1 (methionine-tRNA synthetase 1)
- Mpeg1 (macrophage expressed gene 1)
- Mylk3 (myosin light chain kinase 3)
- Myzap (myocardial zonula adherens protein)
- Scara3 (scavenger receptor class A, member 3)
- Shbg (sex hormone binding globulin)
- Tbx22 (T-box 22)
- Timp1 (tissue inhibitor of metalloproteinase 1)

Gene set: Clpp KO mouse GSE40207 sample 415
Study: GSE40207
